paromomycin
Homo sapiens, Harmonizome dataset LINCS L1000 CMAP Chemical Perturbation Consensus Signatures

An amino cyclitol glycoside that is the 1-O-(2-amino-2-deoxy-alpha-D-glucopyranoside) and the 3-O-(2,6-diamino-2,6-dideoxy-beta-L-idopyranosyl)-beta-D-ribofuranoside of 4,6-diamino-2,3-dihydroxycyclohexane (the 1R,2R,3S,4R,6S diastereoisomer). It is obtained from various Streptomyces species. A broad-spectrum antibiotic, it is used (generally as the sulfate salt) for the treatment of acute and chronic intestinal protozoal infections, but is not effective for extraintestinal protozoal infections. It is also used as a therapeutic against visceral leishmaniasis. (Chemical Entities of Biological Interest Ontology, CHEBI_7934)

Set type: small molecule perturbation
Association: gene-small molecule associations by differential expression of gene following small molecule perturbation
Measurement: gene expression by L1000 assay

Increased expression (7):
NAT2 MPHOSPH10 EPHB2 TAS2R10 PAN2 CCN6 IFNAR1

Decreased expression (3):
- CDC42 (cell division cycle 42)
- MYOZ3 (myozenin 3)
- PGC (progastricsin)
